Gene list: Med23 KO mouse GSE60779 sample 2579
Species: Mus musculus
Database: Enrichr library Gene Perturbations from GEO
Study: GSE60779
Set type: genes differentially expressed after knockdown, knockout, mutation or overexpression of the named gene
Resource: http://www.ncbi.nlm.nih.gov/geo/

Up-regulated or higher (326):
Slc2a6, Qpct, Dusp4, Palld, Snx8, Ptk7, Utf1, Adora2a, Il17rb, Tdrd7, Arhgef5, Rnf19b, Nek6, Cacna1s, Anxa4, Pdgfa, Myo5b, Tspan33, St14, Rnf128, Dkkl1, Flt3, Map3k8, Nudt17, Papss2,
Il17f, Oprd1, Bcl2l15, Niban1, Rgs12, Cpne2, Ccr4, Sowahc, Plekhh3, Tnfaip2, Mis18bp1, Sh2d6, Chsy1, Cyfip1, Rnase6, Bcl2a1a, Tox, Ctnnbip1, Lgmn, Osbpl3, Serpine1, Cxcl16, Phlpp1, Nav2, Zmynd15,
Chst2, Tnfsf14, Wnt3, Ttc39c, Zfp608, Slc2a8, Lancl2, Gpr34, Trpm6, Crabp2, Il10ra, Ada, Gtpbp3, Ankrd29, Lctl, Plcd1, Slco4a1, Megf8, Il4i1, Ifng, Cpm, Ccl4, Adap1, Sh3bgrl2, Prnp,
Nos1, Psd3, Smad3, Rad51, Il6st, Ell2, Mageb1, Arhgef40, Fsd1l, Sox4, Basp1, Rffl, Bmp7, Ltk, Cdhr2, Tomm22, Cpe, Ube2l6, Tubb6, Plxnb2, Mdfic, Epsti1, Cbfa2t3, Wls, Fcmr,
Ryk, Jag1, Cd74, HLA-DRB5, Batf, Foxh1, Lypd5, Kyat3, Zcchc18, Samsn1, FUT10, Pter, Cpne7, Cavin2, Stx11, Spaca4, Cntnap1, Arhgap22, Gem, Rhoc, HLA-DQA1, Vwa5a, Ccr10, Lrp1, Cxcr5,
Cryab, Col16a1, Tmem37, Ankrd33b, Dusp3, Pam, Tnfrsf11b, Bcl2l14, Ccl17, Avpi1, Cdh2, Ccnb2, Ptpn13, Aldh1l1, Oasl2, Gnb4, Fbxo30, Spns2, Socs2, Wee1, Rbbp8, Prdm5, ZNF669, Cysltr2, Lysmd2,
Trps1, Smagp, Rhbdf1, Fbxo36, Ints11, Rab26, Penk, Mamstr, Gcnt1, Rabl2, Npdc1, Lsr, Cd40, Cish, Slc22a23, Spock2, Spred1, Fosb, KIAA1045, Phlda3, Mcoln2, Csf1, F11r, Il21, Ccl5,
C9ORF24, Nxph4, Cx3cl1, Cdx1, Ptgis, Itgb4, Hmgcll1, Cobll1, Prelid3a, Klrc1, Adam8, Cfap73, Clec10a, Cd70, Egln3, Dact3, Hspb1, Fscn1, Lpin2, Prr5l, Greb1, Mfap2, Batf3, Casp4, Tmbim1,
Pcyt1a, Jchain, HLA-DQB1, Sanbr, Etv6, Cdkn1a, C1ORF192, Casp1, Plek, Sytl3, Tmem151a, Bmf, Scin, Cd44, Fndc7, Chn2, Aqp2, Rnf212, Exo1, Akr1e1, Prc1, Col4a6, Psd, Eif2ak2, Blk,
Insm1, HLA-DMA, Ebi3, Swap70, Mylpf, Asphd2, Tnfrsf19, Hipk4, Il1rl1, Chac1, Ltc4s, Perp, Nfkbia, Ahnak2, Stap2, SLFN13, Ncoa7, Clu, Actn2, Arl9, Crip3, Myo6, Tbc1d4, Or9i1, Il1r1,
Cenpn, Ogfrl1, Gucy1b1, Fbxo17, HLA-DMB, Trio, Cd83, Clic4, Cttnbp2nl, Blnk, Lpar5, Tead2, Lrrk1, Slc25a13, Slamf7, Ppara, Mfge8, Kit, Shcbp1, Cst3, Gprin3, St6galnac2, Gucy2d, Tmem163, Map3k13,
Cd63, Cttn, Fignl1, Etnk2, Marcksl1, Serpinb9, Fndc3b, Coro2a, Stxbp1, Gadd45b, Sh3bp4, Dcxr, Dscaml1, Megf11, Rtn1, Nrp2, Esco1, Tmem176b, Gucy2c, C9ORF152, Orc1, Ttn, Cd86, Arf5, Mreg,
Abcb1b, Cacnb3, Mab21l3, Ccr8, C2, Fam178b, Bhlhe40, Lrrc25, ZNF236, Hk2, Tmem176a, KIAA1598, Bcl2l1, Il4, Oas1b, Metrnl, Tspoap1, Pvalb, Ccrl2, Cdc23, Hc, Plscr1, Bmp2k, Smtn, Cxcl10,
Tmtc4

Down-regulated or lower (274):
Abl2, Acap3, Acin1, Acss2, Actr3b, Adam19, Adgrg3, ADH1C, Adrm1, Adss1, Agbl4, AKR1C3, Aldh2, Alox5ap, Als2cl, Amz1, Anxa1, Ap1g2, Arap3, Arhgap25, Arhgap29, Arid3a, Arid4b, Arrb1, Arrb2,
Atp1b1, Atp6v1g2, Bcorl1, Bmx, C12ORF65, C17ORF50, C1ORF115, C2cd4b, C3, C3ORF80, Ca2, Cacna2d4, Carns1, Ccny, Cd14, Cd200r1, Cd244a, Cd300lb, Cd55, Cd7, Cd9, Cdo1, Cdr2, Cebpd, Cebpz,
Celsr2, Cfap68, Cfp, Chchd10, Clstn3, Cnga1, Cnr2, Col11a2, Cox4i2, Cplx2, Crispld2, Crtam, CYP4F2, D2hgdh, Dag1, Dapl1, Ddr1, Ddx43, Depdc1b, Dhrs1, Dhrs13, Dnajc2, Dnase1l2, Dnase2a, Dok3,
Drc10, Dstn, E2f2, Egr1, Elane, Elmo2, Esrrb, F10, F2rl1, Fbxw10, Fcer1g, Fgr, Fkbp15, Fmnl3, Fmo5, Fry, G0s2, Gadd45a, Galns, Gamt, Gdpd3, Glrx2, Gnl2, Gp9, Gpm6b,
Gpr27, Gramd2b, Grap2, Grk4, Grn, Gsdme, Gstm5, H1f2, H2bc15, H3c7, H4c4, Hdac4, Hdgfl3, Hexb, HLA-DOB, Impdh1, Irak3, Irf2bp1, Irf6, Itsn2, Izumo1r, Jdp2, Katnip, Khsrp, KIAA0754,
KIAA1211L, Kif23, Klc3, Klf2, Klf7, Klhdc2, Klhl24, Klk8, Krt73, Krt86, Lcn2, Lef1, Leo1, Lgals4, LOC100132146, Lrrc32, Ltb4r1, Lyl1, Mapk12, Med23, Mettl17, Mgst2, Mllt1, Mmp11, Mocos,
Mpeg1, Mrgprx3-ps, Mtmr9, Mtss1, Mxra8, Myo1f, Myo9a, Nacc2, Ndrg2, Nfam1, Nkain1, Nmnat1, Nmt2, Nod1, Nrn1, Oma1, Osgin1, P4ha2, Padi2, Palm, Papola, Pclo, Pdcl, Pde2a, Pde8a,
Pglyrp1, Phyhd1, Pi16, Pigr, Pik3r6, Plaur, Plec, Poc1b, Ppil1, Ppm1k, Pram1, Prf1, Prickle1, Prkar1b, Prr7, Cap1, Prtn3, Pwwp2b, Pyroxd2, Rab3c, Rab3d, Rab3ip, Radil, Rasgrp2, Rasl11b,
Rassf3, Rev1, Rflnb, Rgmb, Rgs11, Zfp36, Rnf215, Ropn1l, Rpgrip1, Rpl35a, Rps6ka2, S1pr1, Sall2, Selenon, Sell, Sesn1, Sfmbt2, Sidt1, Slc22a13, Slc28a2, Slc35d1, Slc4a1, Slc66a2, Slc68a1, Slc6a12,
Slpi, Smndc1, Snx22, Sox5, Sqor, Srp72, Srpk2, St3gal4, St8sia6, Stk25, Stx1a, Stx2, Sun5, Syngr4, Taf1d, Taf7l, Tcea2, Tcp11l2, Thra, Timp2, Tmem141, Tmem40, Tmem53, Tmem71, Tmie,
Tnfaip8l1, Tnfrsf12a, Tor2a, Tpd52, Tpr, Ttc3, Ttc7, Tubb4a, Tyrobp, Ube4b, Ubxn11, Uckl1, Unc5cl, Usp28, Vamp5, Vcl, Wasf2, Washc4, Wscd2, Xaf1, Xkrx, Zfp128, Zfp354c, Znrf1
